# c-Kit-IN-1_AN3 CA

Organism: Homo sapiens
Source: Harmonizome dataset Tahoe Therapeutics Tahoe 100M Perturbation Atlas
Set type: drug perturbation
Association: gene-drug perturbation associations by differential expression of gene following drug perturbation
Measurement: gene expression by RNA-seq

c-Kit-IN-1 perturbation in AN3 CA cell line (Tahoe Therapeutics)

Increased expression (100):
- PEG10 (paternally expressed 10)
- ZFAND3 (zinc finger AN1-type containing 3)
- HMGA2 (high mobility group AT-hook 2)
- IMMP2L (inner mitochondrial membrane peptidase subunit 2)
- TRIO (trio Rho guanine nucleotide exchange factor)
- MSRB3 (methionine sulfoxide reductase B3)
- EEF2 (eukaryotic translation elongation factor 2)
- HSP90AA1 (heat shock protein 90 alpha family class A member 1)
- SAMD4A (sterile alpha motif domain containing 4A)
- ATRNL1 (attractin like 1)
- SRRM2 (serine/arginine repetitive matrix 2)
- VEGFA (vascular endothelial growth factor A)
- HNRNPA1 (heterogeneous nuclear ribonucleoprotein A1)
- VPS13B (vacuolar protein sorting 13 homolog B)
- CRIM1 (cysteine rich transmembrane BMP regulator 1)
- SIK3 (SIK family kinase 3)
- GBE1 (1,4-alpha-glucan branching enzyme 1)
- AFF4 (ALF transcription elongation factor 4)
- FNDC3B (fibronectin type III domain containing 3B)
- GPC6 (glypican 6)
- PDGFC (platelet derived growth factor C)
- NPM1 (nucleophosmin 1)
- AGAP1 (ArfGAP with GTPase domain, ankyrin repeat and PH domain 1)
- TULP4 (TUB like protein 4)
- APP (amyloid beta precursor protein)
- ZMIZ1 (zinc finger MIZ-type containing 1)
- ANKHD1 (ankyrin repeat and KH domain containing 1)
- CTBP2 (C-terminal binding protein 2)
- KMT2C (lysine methyltransferase 2C)
- BTAF1 (B-TFIID TATA-box binding protein associated factor 1)
- CDKAL1 (CDKAL1 threonylcarbamoyladenosine tRNA methylthiotransferase)
- JMJD1C (jumonji domain containing 1C)
- ANKRD11 (ankyrin repeat domain 11)
- SFPQ (splicing factor proline and glutamine rich)
- USP9X (ubiquitin specific peptidase 9 X-linked)
- APLP2 (amyloid beta precursor like protein 2)
- HSP90AB1 (heat shock protein 90 alpha family class B member 1)
- HIVEP2 (HIVEP zinc finger 2)
- TEAD1 (TEA domain transcription factor 1)
- HNRNPH1 (heterogeneous nuclear ribonucleoprotein H1)
- NBAS (NBAS subunit of NRZ tethering complex)
- TSHZ2 (teashirt zinc finger homeobox 2)
- MTHFD1L (methylenetetrahydrofolate dehydrogenase (NADP+ dependent) 1 like)
- BMPR2 (bone morphogenetic protein receptor type 2)
- PCDH7 (protocadherin 7)
- ZNF638 (zinc finger protein 638)
- ZMYM2 (zinc finger MYM-type containing 2)
- ASCC3 (activating signal cointegrator 1 complex subunit 3)
- ANKRD12 (ankyrin repeat domain 12)
- MGAT5 (alpha-1,6-mannosylglycoprotein 6-beta-N-acetylglucosaminyltransferase)
- DYRK1A (dual specificity tyrosine phosphorylation regulated kinase 1A)
- NPTN (neuroplastin)
- MED13L (mediator complex subunit 13L)
- PTK2 (protein tyrosine kinase 2)
- FGFR1 (fibroblast growth factor receptor 1)
- WWC2 (WW and C2 domain containing 2)
- SHROOM3 (shroom family member 3)
- SMYD3 (SET and MYND domain containing 3)
- IGF2R (insulin like growth factor 2 receptor)
- NUP58 (nucleoporin 58)
- ZNF608 (zinc finger protein 608)
- GLS2 (glutaminase 2)
- SH3RF1 (SH3 domain containing ring finger 1)
- MATR3 (matrin 3)
- GSK3B (glycogen synthase kinase 3 beta)
- ARIH1 (ariadne RBR E3 ubiquitin protein ligase 1)
- EZH2 (enhancer of zeste 2 polycomb repressive complex 2 subunit)
- TAOK1 (TAO kinase 1)
- GMDS (GDP-mannose 4,6-dehydratase)
- KDM2A (lysine demethylase 2A)
- UTRN (utrophin)
- TRAF3 (TNF receptor associated factor 3)
- SRPK2 (SRSF protein kinase 2)
- CLIC4 (CLIC family member 4)
- GSE1 (Gse1 coiled-coil protein)
- ARHGAP26 (Rho GTPase activating protein 26)
- IPO7 (importin 7)
- NCKAP1 (NCK associated protein 1)
- ADIPOR2 (adiponectin receptor 2)
- LPP (LIM domain containing preferred translocation partner in lipoma)
- MKI67 (marker of proliferation Ki-67)
- KIRREL1 (kirre like nephrin family adhesion molecule 1)
- TPST1 (tyrosylprotein sulfotransferase 1)
- PKM (pyruvate kinase M1/2)
- FMNL2 (formin like 2)
- PDS5B (PDS5 cohesin associated factor B)
- PUM1 (pumilio RNA binding family member 1)
- LDHA (lactate dehydrogenase A)
- IVNS1ABP (influenza virus NS1A binding protein)
- PDE4D (phosphodiesterase 4D)
- ERC1 (ELKS/RAB6-interacting/CAST family member 1)
- SPTBN1 (spectrin beta, non-erythrocytic 1)
- NDRG1 (N-myc downstream regulated 1)
- ASPH (aspartate beta-hydroxylase)
- PSMD14 (proteasome 26S subunit, non-ATPase 14)
- IGF2BP2 (insulin like growth factor 2 mRNA binding protein 2)
- ITCH (itchy E3 ubiquitin protein ligase)
- TSC22D2 (TSC22 domain family member 2)
- PTPRJ (protein tyrosine phosphatase receptor type J)
- PRKDC (protein kinase, DNA-activated, catalytic subunit)

Decreased expression (100):
MEST CENPF MEOX2 PRKG1 RAD21 RPLP0 SOX4 ZBTB20 TPK1 COL1A2 BTBD3 MGP RPS6 TUBB RPL13A MIS18BP1 FTH1 SQSTM1 KLHL24 SERINC1 KLHDC10 TOP2B KDM5B NCAPG WBP11
TFDP2 RPS27A SLC25A36 AKAP9 KANTR ASPM PARP14 IER3 RPS8 DDX50 KMT2A HOXC10 AKAP10 NFIA RSF1 CIRSR KIF18A HDAC8 PRKACB CREBRF SHOC2 UBB PSMB2 TIMP1 RPS3
EYA1 SMARCA1 ATXN10 AHI1 SEMA6A FUT8 TPR AKR1C1 SHISA3 PPIP5K2 HBP1 STAG2 LMO4 YTHDF2 RFC3 B2M KIF11 CDC37 ZNF395 TTK STIL ITM2B ATP6V0E1 FBXL20 SCAMP1
UBE2B PRKN TAX1BP1 DSTN TOP2A PARP4 BUB1 IFT88 NEK7 USP40 SARAF RPS15 UBE2D2 MBNL1 SCAF11 MDM2 CHD6 RPS10 UBC OSBPL9 EPC1 CDCA2 EIF2AK2 KDM7A EGFR
